Dinaciclib_SNU-1
Homo sapiens, Harmonizome dataset Tahoe Therapeutics Tahoe 100M Perturbation Atlas

Dinaciclib perturbation in SNU-1 cell line (Tahoe Therapeutics)

Set type: drug perturbation
Association: gene-drug perturbation associations by differential expression of gene following drug perturbation
Measurement: gene expression by RNA-seq

Increased expression (100):
- FTH1 (ferritin heavy chain 1)
- IER2 (immediate early response 2)
- RPS6 (ribosomal protein S6)
- PABPC1 (poly(A) binding protein cytoplasmic 1)
- HSP90B1 (heat shock protein 90 beta family member 1)
- TMSB10 (thymosin beta 10)
- YBX1 (Y-box binding protein 1)
- RPLP1 (ribosomal protein lateral stalk subunit P1)
- HSP90AB1 (heat shock protein 90 alpha family class B member 1)
- JUN (Jun proto-oncogene, AP-1 transcription factor subunit)
- FTL (ferritin light chain)
- TPT1 (tumor protein, translationally-controlled 1)
- RPS19 (ribosomal protein S19)
- EGR1 (early growth response 1)
- PTMA (prothymosin alpha)
- ALCAM (activated leukocyte cell adhesion molecule)
- EEF2 (eukaryotic translation elongation factor 2)
- FN1 (fibronectin 1)
- VIM (vimentin)
- RPL11 (ribosomal protein L11)
- PCBP2 (poly(rC) binding protein 2)
- CALR (calreticulin)
- HSPD1 (heat shock protein family D (Hsp60) member 1)
- CYB5D2 (cytochrome b5 domain containing 2)
- RPS8 (ribosomal protein S8)
- RPS17 (ribosomal protein S17)
- RPL26 (ribosomal protein L26)
- MYH9 (myosin heavy chain 9)
- TMSB4X (thymosin beta 4 X-linked)
- APLP2 (amyloid beta precursor like protein 2)
- HNRNPU (heterogeneous nuclear ribonucleoprotein U)
- RPS29 (ribosomal protein S29)
- RPLP2 (ribosomal protein lateral stalk subunit P2)
- RPL32 (ribosomal protein L32)
- RPS16 (ribosomal protein S16)
- RTN4 (reticulon 4)
- S100A6 (S100 calcium binding protein A6)
- RPLP0 (ribosomal protein lateral stalk subunit P0)
- HNRNPA1 (heterogeneous nuclear ribonucleoprotein A1)
- RPS2 (ribosomal protein S2)
- ARC (activity regulated cytoskeleton associated protein)
- NUCKS1 (nuclear casein kinase and cyclin dependent kinase substrate 1)
- YWHAZ (tyrosine 3-monooxygenase/tryptophan 5-monooxygenase activation protein zeta)
- MT2A (metallothionein 2A)
- RYR3 (ryanodine receptor 3)
- GOLGA4 (golgin A4)
- RPS4X (ribosomal protein S4 X-linked)
- RPL8 (ribosomal protein L8)
- RPL13A (ribosomal protein L13a)
- EEF1G (eukaryotic translation elongation factor 1 gamma)
- PLEC (plectin)
- CD44 (CD44 molecule (IN blood group))
- RPL36 (ribosomal protein L36)
- RPL35 (ribosomal protein L35)
- RPS23 (ribosomal protein S23)
- RBM39 (RNA binding motif protein 39)
- RPL37A (ribosomal protein L37a)
- RPL18 (ribosomal protein L18)
- HMGN2 (high mobility group nucleosomal binding domain 2)
- CALU (calumenin)
- IER3 (immediate early response 3)
- SLC25A5 (solute carrier family 25 member 5)
- RPL12 (ribosomal protein L12)
- SERPINE1 (serpin family E member 1)
- ASPH (aspartate beta-hydroxylase)
- HNRNPA2B1 (heterogeneous nuclear ribonucleoprotein A2/B1)
- RPL19 (ribosomal protein L19)
- EXOSC8 (exosome component 8)
- ARL6IP1 (ARL6 interacting reticulophagy regulator 1)
- UQCRB (ubiquinol-cytochrome c reductase binding protein)
- CSDE1 (cold shock domain containing E1)
- RBM25 (RNA binding motif protein 25)
- ZC3H3 (zinc finger CCCH-type containing 3)
- KRT18 (keratin 18)
- S100A9 (S100 calcium binding protein A9)
- RPL9 (ribosomal protein L9)
- GARS1 (glycyl-tRNA synthetase 1)
- RPL23 (ribosomal protein L23)
- EIF3M (eukaryotic translation initiation factor 3 subunit M)
- BHLHE40 (basic helix-loop-helix family member e40)
- POTEF (POTE ankyrin domain family member F)
- RPS11 (ribosomal protein S11)
- CHCHD2 (coiled-coil-helix-coiled-coil-helix domain containing 2)
- SARM1 (sterile alpha and TIR motif containing 1)
- RPS12 (ribosomal protein S12)
- RPS3 (ribosomal protein S3)
- RPL34 (ribosomal protein L34)
- LUC7L3 (LUC7 like 3 pre-mRNA splicing factor)
- B2M (beta-2-microglobulin)
- RPS5 (ribosomal protein S5)
- VPS72 (vacuolar protein sorting 72 homolog)
- HSPA5 (heat shock protein family A (Hsp70) member 5)
- PERP (p53 apoptosis effector related to PMP22)
- ERO1A (endoplasmic reticulum oxidoreductase 1 alpha)
- PAPOLA (poly(A) polymerase alpha)
- DCBLD2 (discoidin, CUB and LCCL domain containing 2)
- PFN1 (profilin 1)
- NUCB2 (nucleobindin 2)
- TMBIM6 (transmembrane BAX inhibitor motif containing 6)
- SERF2 (small EDRK-rich factor 2)

Decreased expression (100):
- PDE4D (phosphodiesterase 4D)
- PDE4B (phosphodiesterase 4B)
- VCL (vinculin)
- RBMS3 (RNA binding motif single stranded interacting protein 3)
- B3GALT1 (beta-1,3-galactosyltransferase 1)
- NFAT5 (nuclear factor of activated T cells 5)
- FOXP1 (forkhead box P1)
- BMP10 (bone morphogenetic protein 10)
- AHNAK (AHNAK nucleoprotein)
- IMMP2L (inner mitochondrial membrane peptidase subunit 2)
- SOX6 (SRY-box transcription factor 6)
- EGFR (epidermal growth factor receptor)
- CPED1 (cadherin like and PC-esterase domain containing 1)
- ADAM10 (ADAM metallopeptidase domain 10)
- NBEA (neurobeachin)
- DLG1 (discs large MAGUK scaffold protein 1)
- HDAC9 (histone deacetylase 9)
- GLI3 (GLI family zinc finger 3)
- FLNB (filamin B)
- GLI2 (GLI family zinc finger 2)
- AGAP1 (ArfGAP with GTPase domain, ankyrin repeat and PH domain 1)
- TJP1 (tight junction protein 1)
- EFNA5 (ephrin A5)
- ZEB1 (zinc finger E-box binding homeobox 1)
- INPP4B (inositol polyphosphate-4-phosphatase type II B)
- TAS2R14 (taste 2 receptor member 14)
- SSBP2 (single stranded DNA binding protein 2)
- SMYD3 (SET and MYND domain containing 3)
- PYGB (glycogen phosphorylase B)
- PDGFC (platelet derived growth factor C)
- MYO5C (myosin VC)
- CCND1 (cyclin D1)
- GLS2 (glutaminase 2)
- TTC28 (tetratricopeptide repeat domain 28)
- ENOX1 (ecto-NOX disulfide-thiol exchanger 1)
- MKI67 (marker of proliferation Ki-67)
- NPAS2 (neuronal PAS domain protein 2)
- PRELID2 (PRELI domain containing 2)
- SCD (stearoyl-CoA desaturase)
- ARL4C (ARF like GTPase 4C)
- HSPH1 (heat shock protein family H (Hsp110) member 1)
- CAMKMT (calmodulin-lysine N-methyltransferase)
- SPATS2L (spermatogenesis associated serine rich 2 like)
- BMP2K (BMP2 inducible kinase)
- MINDY2 (MINDY lysine 48 deubiquitinase 2)
- PRKDC (protein kinase, DNA-activated, catalytic subunit)
- MTHFD1L (methylenetetrahydrofolate dehydrogenase (NADP+ dependent) 1 like)
- GSE1 (Gse1 coiled-coil protein)
- HSP90AA1 (heat shock protein 90 alpha family class A member 1)
- ZMYND8 (zinc finger MYND-type containing 8)
- CACNB4 (calcium voltage-gated channel auxiliary subunit beta 4)
- CUX1 (cut like homeobox 1)
- LPP (LIM domain containing preferred translocation partner in lipoma)
- FHIT (fragile histidine triad diadenosine triphosphatase)
- ALDH1A2 (aldehyde dehydrogenase 1 family member A2)
- ZNF438 (zinc finger protein 438)
- RFC3 (replication factor C subunit 3)
- ALDH3A2 (aldehyde dehydrogenase 3 family member A2)
- ATAD2 (ATPase family AAA domain containing 2)
- EVI5 (ecotropic viral integration site 5)
- GPHN (gephyrin)
- CACNG2 (calcium voltage-gated channel auxiliary subunit gamma 2)
- TNFRSF11B (TNF receptor superfamily member 11b)
- JMJD1C (jumonji domain containing 1C)
- TMEM65 (transmembrane protein 65)
- FAF1 (Fas associated factor 1)
- CYB5B (cytochrome b5 type B)
- DIAPH3 (diaphanous related formin 3)
- TSC22D1 (TSC22 domain family member 1)
- SLC1A3 (solute carrier family 1 member 3)
- TM4SF1 (transmembrane 4 L six family member 1)
- MYOF (myoferlin)
- TCF7L2 (transcription factor 7 like 2)
- MICAL2 (microtubule associated monooxygenase, calponin and LIM domain containing 2)
- PRUNE2 (prune homolog 2 with BCH domain)
- SDK1 (sidekick cell adhesion molecule 1)
- SEMA3A (semaphorin 3A)
- PTPRG (protein tyrosine phosphatase receptor type G)
- DPYD (dihydropyrimidine dehydrogenase)
- USP14 (ubiquitin specific peptidase 14)
- CORO1C (coronin 1C)
- MACROD2 (mono-ADP ribosylhydrolase 2)
- NFE2L2 (NFE2 like bZIP transcription factor 2)
- LOXL3 (lysyl oxidase like 3)
- DUSP4 (dual specificity phosphatase 4)
- EIF4G3 (eukaryotic translation initiation factor 4 gamma 3)
- IGF1R (insulin like growth factor 1 receptor)
- GCNT1 (glucosaminyl (N-acetyl) transferase 1)
- PARD3 (par-3 family cell polarity regulator)
- PDE7B (phosphodiesterase 7B)
- KMT2A (lysine methyltransferase 2A)
- TXNRD1 (thioredoxin reductase 1)
- TNPO1 (transportin 1)
- AFG2A (AAA ATPase AFG2A)
- DGKH (diacylglycerol kinase eta)
- RABGAP1L (RAB GTPase activating protein 1 like)
- ANLN (anillin, actin binding protein)
- UNC13A (unc-13 homolog A)
- USP34 (ubiquitin specific peptidase 34)
- DOCK1 (dedicator of cytokinesis 1)
